Set: Rat frontalcortex 4 months vs 22 months GDS3939 aging:99
Species: Rattus norvegicus
Database: Enrichr library Aging Perturbations from GEO
Study: GDS3939
Set type: genes differentially expressed between older and younger samples
Resource: http://www.ncbi.nlm.nih.gov/geo/

Up-regulated or higher (273):
Prtfdc1, Mbp, Plcl1, Ctsb, Gpd1, Cpne6, Laptm4b, Rapgef4, Bex1, Ctsd, Eps15, Etl4, HBA1, Micu3, Capns1, Tmsb4x, Ndrg2, Rpl12, Vcl, Serinc1, Prkcsh, Lamp5, Brsk1, Pcsk1n, Nop10,
Sypl1, Rps18, Aplp1, LOC363306, Rnf13, Tnk2, Tubb4a, Cox4i1, Rtn1, Rpl17, Calm2, Sult1a1, Rpl18a, Ldhb, Rpl15, Vdac3, Nptx1, Selenof, Mt2, Grina, Mag, Rnaset2, Rpl32, Agt, Rpl27,
Ids, Rps28, LOC679475, Ccp110, Cd9, Elavl3, Hbbl1, Pllp, Stx7, Epdr1, Rpl31, Prnp, Celf4, Txnip, Sgk1, Gatm, Reln, Tspan2, Mobp, Rpl10, Plaat3, Rps3, Fxyd6, Gfap, Rpl7a,
Bnip3l, Smim10l1, LOC678880, Slc12a2, Napb, Opalin, Rpsa, Ptp4a3, Tp53bp2, Usp54, Rps6, Rps23, Pon2, LOC100362049, Rpl3, Thtpa, Rps19, Mtch1, Ap1s1, C1qa, Gpr37, Cnp, Dbndd2, Nek7, Fmnl2,
Sec11c, Zfp330, Hpca, Qki, Rpl13a, Cst3, Rbm3, Mog, Crim1, Ubc, Hbb-b1, Ca2, Ctss, Abca2, Nat8f3, Sparcl1, Lmbrd1, Septin7, Oxr1, Sod1, Rpl18, Rapgef2, Hap1, Rpl4, Cd63,
Itm2c, Mdh1, Lmo3, Gnas, Ppt1, Ndufs7, Insig1, Gapdh, Rps21, Plp1, Adpgk, Rps12, Apoe, Rps20, Glul, Ndrg1, LOC100363838, B2m, Bcas1, Dusp3, Plekhb1, S100b, Zfas1, Pcdhga1, Dync1i2,
Ak5, Qdpr, Pygb, Prdx1, Reep3, Cd164, Rps16, Camkk1, Lpar1, Ptma, Bin1, Rps29, Ddx24, Cd59b, Rps11, Pfdn5, Maob, Rnf14, Clk1, Rplp0, Tmem176b, Rpl37a-ps12, RT1-Da, Trim2, Evi2a,
Rplp1, Apod, Rps14, Dynlt3, Aldoc, Tf, Iscu, Ermn, Npc2, Gabrb1, Dpysl2, Cox7a2l, LOC100912446, Gsn, Rps5, Rps15, LOC100910406, Selenop, Nomo1, Rps2-ps42, Rps10, Chi3l1, Nefh, Stxbp3, Zfand6,
Ubb, C3, Rpl6, Npas2, Pea15, S100a16, Ptgds, Gstp1, Rpl8, Ftl1, Rps7, Scn4b, Glo1, Ccng2, Crym, Rps3a, Cd302, Itih3, Utp11, Pip4k2a, Rps27a, Ociad1, Abca8a, Cck, Csrp1,
Prxl2a, Ppp1cc, Srp14, Rpl26, Grn, Rpl5, Map7, Ets2, Eef1a1, Wsb1, Rps15a, Lamp2, Tmem130, Psat1, Rps17, Hexb, Enpp4, LOC501091, Rps27, Rpl30, Rpl35, Tmem59, Fth1, mt-Co1, Rsrp1,
Fcer1g, Rps8, Npm1, Zwint, Chmp7, Faim2, Olig1, Enpp2, Ypel5, Gsta1, Rpl19, Fau, Rpl27a, Septin4, Mapt, Adhfe1, Cryab, Lyz2, Ptpn11, Pls3, Cd81, Emc4, Cd74

Down-regulated or lower (327):
Aars1, Abi2, Aco2, Acss2, Actb, Actg1, Actr2, Akirin1, Alcam, Aldoa, Arc, Arhgdig, Arhgef9, Arl6ip5, Arpc3, Arpp19, Arpp21, Atad1, Atp1a1, Atp1a3, Atp2b1, Atp5f1a, Atp5f1c, Atp5f1d, Atp5mc1,
Atp5pb, Atp5pf, Atp6v1g2, Atxn7l3b, B3galnt1, Bhlhe22, Brinp1, Brms1l, Btg1, Calb1, Calm1, Camk2a, Camk2b, Camk2n1, Cbx6, Cdk17, Cdk2ap1, Cdo1, Chgb, Chmp5, Chordc1, Ckap5, Ckb, Clstn1, Cltc,
Cmpk1, Cnih1, Cnih2, Coq10b, Cox7c, Coxfa4, Cpe, Cpeb4, Crmp1, Cx3cl1, Cyc1, Cycs, Cyp51, Dcaf7, Dclk1, Dld, Dlgap4, Dmtf1, Dnaja1, Dnajb5, Dnm1, Dusp14, Dusp6, Dync1h1, Dync1i1,
Dynll1, Eef2, Egr1, Egr2, Egr4, Eif1ax, Eif4a1, Eif4g3, Elmod1, Enc1, Epha4, Fam120a, Fgf13, Fkbp1a, Fmnl1, Fos, Foxj3, Fstl5, Fut8, Gabra1, Gda, Gde1, Ghitm, Glud1, Gnao1,
Gnb1, Gng10, Gnl3l, Golm2, Got1, Gpi, Gpm6a, Gprasp1, Gspt1, Gtf2a2, Gucy1b1, H2az1, Hivep2, Hmgcs1, Hmgn1, Homer1, Hsbp1, Hsd11b1, Hsp90aa1, Hsp90b1, Hspa4, Hspa5, Hspa8, Hspd1, Hspe1,
Hsph1, Id2, Idi1, Ildr2, Kcnv1, Khdrbs3, Kif5a, Kif5c, Klf9, Kras, Lasp1, Lin7b, Lingo1, Lmo4, Eef1a1l2, LOC100360828, LOC100365221, Luzp2, LOC257642, LOC679885, Pja1, Lrrc8b, Mapk1, Marcksl1, Mat2b,
Mef2c, Mlip, Mllt11, Mmd, Morf4l2, Msmo1, mt-Co2, mt-Nd2, mt-Nd3, Mt3, Myh10, Myl6, Nalcn, Ndrg4, Ndufb1, Ndufb3, Ndufb6, Ndufv2, Necab3, Nefm, Negr1, Neurod1, Nol4, Nptn, Nptxr,
Nr4a1, Nr4a3, Nrgn, Nrn1, Nrxn1, Olfm1, Olfm3, Opcml, Orc4, Otud5, Oxct1, Pak1, Pcdh8, Pcdh9, Pcdha2, Pdp1, Pdzrn3, Pfkp, Pgbd5, Pgm2l1, Pgrmc1, Phactr1, Pin1, Pip4k2c, Pitpna,
Pkig, Plppr4, PMF31, Ppia, Ppme1, Ppp2ca, Ppp2cb, Ppp3ca, Prdx6, Prkar2b, Prkcb, Prmt1, Prmt8, Psma2, Psma3, Psmc2, Psmc3, Psmc5, Ptgs2, Ptn, Ptp4a1, Ptpmt1, Rab28, Rab3b, Rab6a,
Rab6b, Ranbp6, Rasgef1a, Rbbp7, Rev3l, Rab5if, Cracd, Nlkl1, Rgs10, Rgs2, Rgs4, Rgs7, Rheb, Rhoa, Rnf10, Rnf180, Rpl23a, Rpl29, Rpl37, Rpn1, Rps2, Rraga, Satb1, Scg2, Scg3,
Schip1, Scn1a, Scn2a, Sec61a2, Serbp1, Serinc3, Serpini1, Set, Sfxn5, Skil, Skp1, Slc24a2, Slc25a14, Slc25a3, Slc25a4, Slc25a5, Slc30a4, Slc6a1, Slc6a17, Snca, Snx3, Sorbs2, Spcs3, Sptan1, Sptbn2,
Stip1, Stk32c, Stmn1, Stmn2, Sub1, Suclg1, Sv2b, Syn1, Syt4, Tagln3, Tbpl1, Tenm3, Timm8b, Tm9sf2, Tmem132a, Tmem47, Tmem65, Tomm20, Tpi1, Trak2, Trim32, Trio, Tspan13, Ttc3, Ttc9b,
Ttyh1, Tuba1c, Tuba4a, Tubb5, Tubb2a, Tubb4b, Tusc3, Txn1, Uba2, Ube2d3, Ube2e3, Ube2g1, Ube2ql1, Uchl1, Uqcr11, Uqcrb, Uqcrfs1, Uqcrh, Vapa, Vopp1, Xbp1, Ywhab, Ywhag, Ywhah, Ywhaz,
Zdhhc14, Zfp365
